Gene set: Flutamide_NCI-H460
Species: Homo sapiens
Database: Harmonizome dataset Tahoe Therapeutics Tahoe 100M Perturbation Atlas
Description: Flutamide perturbation in NCI-H460 cell line (Tahoe Therapeutics)
Set type: drug perturbation
Association: gene-drug perturbation associations by differential expression of gene following drug perturbation
Measurement: gene expression by RNA-seq

Increased expression (100):
IGFBP3, FN1, VIM, EEF2, RASSF8, CXCL8, CD55, GAPDH, PM20D1, FTH1, PGK1, NAMPT, TMSB10, SEMA3A, NPAS2, SERPINE2, ZEB2, STC1, FTL, DCBLD2, PABPC1, CITED2, SCD, HSPD1, ELL2,
CTSC, KYNU, MYOF, FNDC3A, ZC3HAV1, LIMCH1, GNAS, TGFBI, ADAMTS6, TNFAIP3, PHLDA1, LDHA, INHBA, S100A6, NDRG1, CYP1B1, TFPI, DDIT4, COL8A1, LMAN1, CD109, RPS12, DNER, PFN1, ERO1A,
ESYT2, RPL35A, SOX4, RACK1, GPRC5A, STC2, EGR1, ACTG1, MT2A, BASP1, FLNA, GDA, EIF1, SPAG9, RPS4X, PDGFA, SLC38A2, SLC2A3, AVL9, CDH11, PTPN12, CCL5, MKI67, PYGL, PTEN,
COPA, NFE2L1, GPRIN3, TBXT, SNCA, EPHA4, TFPI2, B2M, BIRC6, RIGI, ARRDC3, SLC25A6, EFNA5, SLC7A2, EPB41L3, MXI1, TIMP1, PCBP1, CALM1, PDIA3, TBC1D8, TNFRSF19, HLA-A, FAM13A, ZNF292

Decreased expression (100):
PDE4D, PDE10A, TXNRD1, CDH13, PTPRM, PDE3A, GRAMD1B, DPP10, AUTS2, PSD3, HSPA5, HNRNPA2B1, AHNAK, MDM2, MAML3, RPS6, AGAP1, LSAMP, PRKN, NPM1, NALF1, ANTXR1, PLCB1, PTMA, EEF1A1,
CADM2, EIF3A, IMMP2L, PITPNC1, SMYD3, SPOCK1, DENND1A, TM4SF1, ASH1L, ZSWIM6, RBM39, ASPH, HSP90B1, RPH3AL, TPM3, HSP90AA1, TTC28, DHX9, RPS24, DNAJC5, ATP1B3, ATRX, SQSTM1, LRPPRC, CTNNA1,
XYLT1, EXT1, RANBP17, TENM3, CACNA2D3, ATP5F1B, CALM2, PCBP3, CMSS1, VTI1A, RAB10, NT5C2, UBC, HSPA9, ZFAND3, AKR1C1, ADARB1, FMNL2, RHOA, GOLGB1, ADARB2, HNRNPU, RPL3, UBR5, RPL38,
RPS21, PPP6R3, FUS, CUX1, HNRNPK, GPATCH2, NRXN3, MED13L, HSPA8, TEAD1, PTPN14, INTS6, RAD51B, APLP2, ATP2B1, ZC3H11A, HNRNPA3, AEBP2, DNAH14, MYH9, PLEKHA5, SRPK2, GLCCI1, SEPTIN9, NCKAP5
